Gene set: LJP005 HEPG2 24H-NU-7441-10
Species: Homo sapiens
Database: Enrichr library LINCS L1000 Chem Pert
Set type: genes differentially expressed after treatment with a drug or compound
Resource: https://clue.io/

Up-regulated or higher (62):
CYBA, ZNF91, SCGB2A1, CD40, DDIT4, RAB40B, SCGB2A2, H2AC25, ALCAM, NEO1, STK10, MX1, CCDC92, DHCR7, GDPD5, IFI27, DST, IRS2, SCNN1A, KCTD12, DGLUCY, TNFSF10, STXBP1, DCUN1D4, WLS,
TRAPPC6A, ASRGL1, TM7SF2, IFI6, IFI44L, BNIP3L, ABCA5, HMGCR, TPP1, ALDH2, SCG5, SCD, SYBU, LDOC1, PLEKHB1, CCNG1, ORAI3, SSBP2, ALDOC, SERINC5, AMPD3, ERBB3, SORL1, G0S2, SCGB1D2,
MUC16, CYP1B1, CUEDC1, ETV5, NQO1, CLDN3, PGD, MAP1B, SQSTM1, MAP2K6, SQLE, GRN

Down-regulated or lower (73):
- DCN (decorin)
- SPATS2L (spermatogenesis associated serine rich 2 like)
- COL5A1 (collagen type V alpha 1 chain)
- COL1A1 (collagen type I alpha 1 chain)
- TAGLN (transgelin)
- CXCR4 (C-X-C motif chemokine receptor 4)
- SPRR3 (small proline rich protein 3)
- TM4SF1 (transmembrane 4 L six family member 1)
- CD24 (CD24 molecule)
- IFRD2 (interferon related developmental regulator 2)
- FOSL1 (FOS like 1, AP-1 transcription factor subunit)
- AMD1 (adenosylmethionine decarboxylase 1)
- EREG (epiregulin)
- S100A4 (S100 calcium binding protein A4)
- BIRC5 (baculoviral IAP repeat containing 5)
- KIF20A (kinesin family member 20A)
- CHN1 (chimerin 1)
- KRT17 (keratin 17)
- RGS5 (regulator of G protein signaling 5)
- HLA-DQB1 (major histocompatibility complex, class II, DQ beta 1)
- POLE2 (DNA polymerase epsilon 2, accessory subunit)
- POSTN (periostin)
- UBE2C (ubiquitin conjugating enzyme E2 C)
- HSPH1 (heat shock protein family H (Hsp110) member 1)
- PRDX4 (peroxiredoxin 4)
- PNO1 (partner of NOB1 homolog)
- PODXL (podocalyxin like)
- DEPDC1 (DEP domain containing 1)
- SERPINB5 (serpin family B member 5)
- RRP1B (ribosomal RNA processing 1B)
- PHLDA2 (pleckstrin homology like domain family A member 2)
- ANXA3 (annexin A3)
- TGFBR2 (transforming growth factor beta receptor 2)
- RND3 (Rho family GTPase 3)
- AREG (amphiregulin)
- CDK1 (cyclin dependent kinase 1)
- MOCOS (molybdenum cofactor sulfurase)
- SPP1 (secreted phosphoprotein 1)
- S100A6 (S100 calcium binding protein A6)
- PLAC8 (placenta associated 8)
- DLGAP5 (DLG associated protein 5)
- HPGD (15-hydroxyprostaglandin dehydrogenase)
- GPRC5A (G protein-coupled receptor class C group 5 member A)
- KRT13 (keratin 13)
- CAV1 (caveolin 1)
- SPRR1A (small proline rich protein 1A)
- PLK1 (polo like kinase 1)
- SLC38A1 (solute carrier family 38 member 1)
- EMP1 (epithelial membrane protein 1)
- CACYBP (calcyclin binding protein)
- COL3A1 (collagen type III alpha 1 chain)
- ESR1 (estrogen receptor 1)
- AURKA (aurora kinase A)
- NNMT (nicotinamide N-methyltransferase)
- ICAM3 (intercellular adhesion molecule 3)
- LUM (lumican)
- S100P (S100 calcium binding protein P)
- TMEM158 (transmembrane protein 158)
- NUSAP1 (nucleolar and spindle associated protein 1)
- CFLAR (CASP8 and FADD like apoptosis regulator)
- CCNA2 (cyclin A2)
- SYNCRIP (synaptotagmin binding cytoplasmic RNA interacting protein)
- CHORDC1 (cysteine and histidine rich domain containing 1)
- SERPINB2 (serpin family B member 2)
- DKK1 (dickkopf Wnt signaling pathway inhibitor 1)
- PHLDA1 (pleckstrin homology like domain family A member 1)
- ANXA1 (annexin A1)
- PUM3 (pumilio RNA binding family member 3)
- COTL1 (coactosin like F-actin binding protein 1)
- APOBEC3B (apolipoprotein B mRNA editing enzyme catalytic subunit 3B)
- HLA-DQA1 (major histocompatibility complex, class II, DQ alpha 1)
- NETO2 (neuropilin and tolloid like 2)
- F13A1 (coagulation factor XIII A chain)
